Silenced gene: INTS14
Species: Homo sapiens
Database: CM4AI KOLF21J CRISPRi Gene Perturbation Atlas, Harmonizome

Up-regulated genes (273):
ABI3, ACSM1, ACSS2, ACTL10, ADGRG3, AHSG, AIPL1, AKR1C2, AKR7A3, AKR7L, ANK2, ANKRD30BL, ANKRD34A, ANKRD35, AQP3, ARFGEF2, ARHGAP20, ARID1B, ARL14EPL, ATG2A, ATG9B, ATP13A4, B3GNT9, BAIAP2L2, BPIFB4,
BSX, C16orf78, C1orf167, C20orf144, C2CD4B, C2CD4C, C4orf54, C9orf43, CACNG2, CASP7, CASP9, CBLN2, CBX6, CCDC178, CCL2, CCNJL, CD34, CDH4, CDH5, CDNF, CDR2L, CEACAM8, CFAP73, CGB3, CHD2,
CLEC2L, CLEC4G, CLIC5, CNGA4, CNOT6, CNR1, COL17A1, COMMD7, COXFA4L3, CRACD, CRIPTO, CRYGN, CSMD3, CST11, CTXN2, CXCL14, CYP27B1, CYP2C8, DAGLA, DCAF12L2, DCT, DEDD2, DEFB109B, DGKH, DIRAS3,
DLC1, DNAH5, DNAJB7, DPH1, DTX3, DUSP10, DUSP29, E4F1, EIF2A, EIF3CL, ELF4, ENTPD3, EPHB3, EPHX1, EPS8, ERFL, EVI2A, EXOSC1, FAM194C, FAM8A1, FBLN7, FGF21, FGF23, FKBP2, FOXD4L3,
FOXE3, FRMPD2, FUBP3, FUT3, FXYD3, GAD1, GAGE10, GAL, GCA, GFAP, GLRA3, GNLY, GOLGA6C, GOLGA8H, GPR146, GPR150, GPR68, GREM1, GRID1, GTF2A1L, GUCY2F, H2BK1, H3C2, HARBI1, HES3,
HMBS, ID1, IFIT1B, IL17REL, IMPG2, INHA, IRF4, IRF5, IRF8, ISL1, JADE2, JAML, KCNG2, KLF5, KLK14, KRT17, KRT72, KRTAP5-11, LANCL3, LCP1, LEKR1, LHFPL7, LRG1, LRP1, LRRC27,
LSAMP, MAGEA4, MBD4, MEGF8, MEST, METTL21A, MMP21, MMP3, MOV10L1, MPP3, MRPL14, MYH3, MYH7B, MYL7, MZB1, NANOS1, NANOS2, NAV1, NCKAP1L, NDUFS2, NDUFS4, NEU4, NFKBID, NKX6-1, NUAK1,
NUDC, NUDT3, NXF2, NYAP1, OGFOD2, OIT3, OR13G1, OR2A42, OR2A5, OR2B6, OR2F1, OR2L2, OTOS, OXCT1, P2RX3, PADI4, PARP10, PATE2, PAX5, PAX7, PCDHB4, PCOLCE2, PCSK4, PDCD1LG2, PDGFA,
PF4, PIGW, PKD2L1, PLCB4, PLGLB1, PLK3, PLPP4, PLXDC1, PPIC, PPP1R37, PRICKLE1, PRTN3, PTGIR, PTPRB, QSOX1, RAB13, RAB40A, RASSF10, RNFT2, RPL3L, RRAS2, RTP1, RUFY4, RUNDC3B, RWDD2A,
S100A14, S100A6, SCART1, SCN10A, SEL1L3, SERPINB4, SFTPB, SGPP2, SH2D4B, SHISA7, SIX1, SLA, SLC25A45, SLC2A7, SLC44A5, SLC46A2, SLC5A9, SLC6A18, SLC7A8, SLCO1C1, SMCO1, SMPDL3A, SPOCK2, SSBP2, SSTR5,
STARD6, TAS2R30, TBX22, TCAP, THSD7A, TM6SF1, TMEM100, TMEM156, TNFRSF11B, TRIM73, UBE2E3, UBE2M, USP50, VMO1, VSTM2L, VWF, ZFYVE1, ZNF230, ZNF324B, ZNF436, ZNF549, ZNF570, ZNF837
